# vemurafenib 42611257 human GSE42872 sample 2495

Organism: Homo sapiens
Source: Enrichr library Drug Perturbations from GEO
Set type: genes differentially expressed after treatment with a drug or compound
Resource: http://www.ncbi.nlm.nih.gov/geo/

Up-regulated or higher (330):
GDPD3, SPON2, SEMA6A, PCSK2, CTSK, SCRG1, P2RX7, S100Z, FOSL2, PCDH7, TCN1, COL21A1, PHYH, VEPH1, BEST1, MIR9-2HG, TCP11L2, LEMD1, PBX1, CLIP3, CDR1, AZGP1, SMIM14, SCUBE3, USP2,
SERPINF1, CALCRL, IFI44L, ATP8A1, ALPK1, AHNAK2, KCNJ10, PPARGC1A, SYTL2, CCDC92, MGP, ANKRD44, LINGO2, F2RL2, ST8SIA4, CRYAB, CUBN, TMEM117, DCN, ORAI3, PLP1, CERT1, CRYGS, CRHBP, ALCAM,
FHDC1, ACYP2, OLFML2A, FAXDC2, NRP2, CD24, TSHZ2, SLC16A4, ADD3, RHOBTB3, SLC7A8, SEL1L3, ID2, LOC100128288, GCNT1, PLXNB3, POLR3GL, NREP, SSBP2, CLYBL, KLHL3, ARPC4-TTLL3, C1orf220, TRPM3, LRRC7,
HECW2, TNIK, PRUNE2, ERV3-1, CACNA1D, ZC3H6, ST6GALNAC2, TENM3, ATOSA, EGLN3, BAZ2B, PPP2R2B, FAM47E, PRECSIT, GRIK2, LAMA2, P2RX4, WBP1, ADAMTS15, LYST, PLPP1, TMOD2, LOC90768, ZNF846, BEND6,
LGR5, HPGD, PRELP, RASA4, FAP, DIO2, LY96, MYLK, EFEMP2, TRAK1, KRCC1, RPE65, ARRDC4, ICA1, RNF150, MCC, THBS3, AQP3, UGT2B7, BABAM2-AS1, RARB, KCNS3, MAP1LC3C, SNAI2, PCDHB18P,
PTN, ATP10D, PDZRN3, ATL1, C3, NUDT9P1, GTF2IRD2B, MINDY1, FMO5, MAP1A, ARHGEF37, PRKD1, LRP1B, ANK3, TRIM2, RNF217, ZNF536, PGAM2, SPP1, PCDHB15, ISYNA1, ALDH3B1, CLU, PCDH15, FOLR1,
FREM2, FYB1, RHOU, ZNF429, CYP1B1, SEMA3C, TRIM6-TRIM34, KLHDC1, RFTN2, DYSF, MRAS, LINC00324, EEIG1, SHISA4, MEF2C, CYP27A1, FGGY, DISP1, SULF1, PLPP3, DHX58, CLIP4, MUC1, MKRN9P, PYGL,
ARID5B, BGN, LYRM9, IFIT2, CPS1, YPEL3, ZNF204P, MMP12, CCN3, TUBA1A, TTLL1, LRRC17, DECR1, SCG5, HBP1, PCDH10, LGR4, DALRD3, MOXD1, BMP5, GLT8D2, LSAMP, PDE5A, PCDHB14, ROBO2,
GRIA2, VPS13C, TMPRSS5, BMF, BTBD8, DSCR8, UBA7, PLCD4, GALNT5, CARF, TRIM9, GAS6-AS1, PBLD, PNRC1, MR1, SELENOP, TP53INP1, SIPA1L2, CNTN1, TXNIP, ABAT, CERS4, SESN3, GNAI1, PLEKHG1,
SERINC5, RASGRP1, MMP19, TANC2, FAT4, SHTN1, ACSF2, C2orf15, SATB1, ENPEP, ARSD, ZNF608, CDH10, TPPP3, AKAP6, CTSO, AGBL2, CFI, NUDT17, PHF11, KAT2B, APOD, APH1B, JUN, NUPR1,
ANKRD13C-DT, PTPRZ1, SORBS1, SIDT2, SLFN5, BHLHE41, ID3, CD36, DSC2, CAPS, RAB27B, FBN1, PGM2L1, DNAJC28, PCDH18, ATP2B4, IL6R, LURAP1L, RPRM, AOAH, JAKMIP2, SLC12A8, EPHA5, SLC5A12, EPB41L4A,
ABCC2, B3GALT2, ANGPTL7, F8, DTNA, CBLB, EDIL3, CXADR, SLC2A12, ANKFN1, NEFL, HMGCL, MIRLET7C, SAMD9L, IGFBP5, PCDH20, DPP4, ROS1, FGF1, TM7SF2, JHY, LINC00518, TMT1A, NIBAN1, CDKL5,
HMGCLL1, GASK1B, CPQ, MAF, DCT, HSD17B3, ROPN1, IFITM10, SLAIN1, MVP, SLC38A3, GPNMB, SLC17A5, NR5A2, LMF1, KSR2, ROPN1B, C12orf76, ZEB2, FOLH1B, ADHFE1, NEBL, SOX2, IFITM1, RNF144A,
PDZK1, CCDC146, RAB3B, GTF2A1L, TP53INP2

Down-regulated or lower (269):
C19orf48P EXO1 PLK4 ETV1 FGFRL1 MMP1 ABHD17C ADGRF1 SH3TC2 CDC6 PCNA H2AC7 MCM3 PBK SNORD14E MCM6 UBASH3B H2AC13 PCLAF TLR4 MCM2 CLDN1 PRIM1 TMX4 SH2D1B
GINS1 IER3 H4C4 ZNF826P MCM7 GALNT14 BRIP1 NT5E MCM4 BRCA1 SLC25A19 ELK3 CORO2B POLQ TM4SF18 H3C12 MALT1 IL33R ANO4 SYTL5 LRATD2 KIAA0040 RFC3 SPC24 AMIGO2
AUNIP SHB H2BC7 ERCC6L DIAPH3 FBXO5 RRM2 ZNF367 SH2B3 NPAS2 XRCC2 MCM8 WDR76 ANO1 FST WDHD1 H3C10 CHRNA5 HMGA2 CYB5R2 ATAD5 ESCO2 NFATC2 EFNA5 RPSAP52
ANKRD1 H2AC4 INPP5F TIMP3 CEMIP MIR19B1 SLC20A1 FOSL1 H1-1 SLC37A3 SGO1 H2BC3 SPC25 H3C8 DSN1 NCAPH H1-5 ORC6 DKC1 LDLR SPRY4 SERPINB7 CDCA7 SKA1 NEDD4L
PKMYT1 DTL TICRR KIF23 CKAP2L H2AC15 NIPAL1 SNORD25 CTPS1 NOP16 MCM5 KIFC1 SERTAD4 FIGNL1 ATAD2 RAD51 MCM10 RELL1 CD200 HIVEP3 TTK SPRED2 ETV4 ETV5 MIR222
DUSP6 H2BC14 NEIL3 VSNL1 AJAP1 MIR221 POLE2 LYAR AURKB MOSMO CENPI PMAIP1 WIPF1 AREG SLFN11 LPL MRGPRX4 TRIB2 TCF19 MAD2L1 E2F1 UBE2T KCNN4 CEP152 RAD54L
E2F8 CALB2 MASTL FANCB TFAP2C PNP POLA2 FANCA EGFR MMS22L EME1 CHAF1A KCNQ5 H2AC8 CDC45 RAD51AP1 H2AC16 IL1RAP TGM2 GPRC5A MYBL1 KIF15 MYC ROR1 SNORA56
MKI67 ITGB3 H3C1 BUB1 IL24 DNA2 NCAPG2 BRI3BP H3C7 TBL1X TINAGL1 CDCA5 CENPK HJURP PHC2 BRCA2 SLC29A1 ARHGAP11A BLM GINS2 ASF1B HASPIN KIF20B H2AC14 PHLDA1
CCNE2 CCDC86 TRIP13 H2BC8 SASS6 PXYLP1 RUMY4 FANCI CCDC15 NCAPD3 EVI2B FAM111B LPXN HELLS TFPI2 SERPIND1 MRTO4 DUSP4 MGLL RUMY1 LMNB1 TNFRSF21 MYBL2 CTDSPL PITPNC1
CDK1 RAD18 ORC1 STIL POLD3 CDCA4 DSCC1 SLC14A1 EPHA2 FLG RAPH1 ZNF695 TGFA UCK2 TIPIN GMNN DDIAS ZWINT CCND1 SFRP1 CCN1 CIP2A SPRY2 MELK LRP8
KIF18B SLC43A3 CDC25A CCNA2 TMPO MTFR2 CLSPN HK2 ERRFI1 URB2 GINS4 NUF2 GNE H3C2 RFC4 SHCBP1 BAIAP2L1 E2F7 SLC1A1

Study: GSE42872
